# Mycobacterium tuberculosis_mouse_lung_GDS4257_microbe:65

Organism: Mus musculus
Source: Enrichr library Microbe Perturbations from GEO
Set type: genes differentially expressed after infection
Resource: http://www.ncbi.nlm.nih.gov/geo/

Up-regulated or higher (511):
Procr, Klra8, Batf, Stil, Cdkn3, Irf7, Ccl9, Gimap7, Mlkl, Cd5l, Ccl3, Mefv, Gpr18, Irf8, BC023105, Plk1, Gas2l3, Ces3b, Lilrb4a, Slc16a3, Ifit2, Saa1, P2ry13, Clec4e, Gzma,
Trim30a, Tff2, Ccl12, Slfn1, Pdcd1lg2, Clec4d, Irgm1, Misp, Phf11d, Rgs16, Ifi44, Ms4a6d, Dscc1, Sh2d2a, Arg2, Pigr, Serpina10, Apoc3, Hmmr, Ifi47, Pilrb1, Klre1, Klrg1, P2ry10, Irf5,
Gpr65, Fpr2, Prc1, AI661384, Fcna, Hrh2, Rel, AI607873, Bcl3, Eomes, Kif4, Il1rn, Sirpb1a, H2ac23, Cdca5, C1qb, Cd5, Batf2, Tlr13, Racgap1, Panx1, Pld4, Atf3, Ifi209, Itgam,
Gna15, Reg3g, Clspn, Gzmk, Lime1, LOC100038947, Cd7, Xcr1, Cst7, Acod1, Sit1, Lacc1, Cd14, Gfi1, Ccne2, Ttr, Fgb, Samhd1, Apoa1, Lair1, Kif11, IL1F9, Msr1, Ptpro, Zc3h12d,
Slfn4, Iigp1, Cd3d, Klrd1, Il21r, Ctsw, Apol7c, Nkg7, Cd48, AU040972, Ly6i, Cd72, Herc6, Mab21l3, Hcls1, Tgtp1, Orm2, Cenpe, Ptpn22, Depdc1a, Igsf6, Calhm6, Gvin1, Naip2, Kif22,
Ca13, Apoc2, LOC665506, LOC100048884, Rrm2, Lcp2, Il18bp, Serpinb2, Gbp8, Syce2, Tbx21, Cd274, Zbp1, Trem1, Gc, Cxcl11, Hpse, Pdcd1, Gpr171, Il1r2, Mcm5, Ifi27l2a, Ly86, Ccr1, Ifi204,
Nampt, Ifih1, Cyp2c29, Cyth4, Usp18, Cmpk2, Uhrf1, C3ar1, Klra17, Psmb10, Cxcl5, Rad51, Slfn2, H2-Eb2, Clca1, Hcar2, Apol11b, Slamf9, Ifng, Sting1, Rnf19b, Slc27a2, Ube2t, Ect2, Pirb,
Cyp3a11, Cxcl13, Cd8b1, Pim1, Cacna1s, Tnfrsf9, Mx1, Spdl1, Sprr1a, Tlr1, Slamf7, Xlr4c, Cd300lf, Asf1b, Stat4, Map4k1, Spc25, Traf3ip3, Clec4n, Ms4a6c, AB124611, Parp9, Wfdc17, Cxcl3, Ccl2,
Ly9, Timp1, Mup10, Zwilch, Ikbke, Mmp12, Cenpi, Cxcr3, Ccdc88b, Ms4a4c, Lcn2, Birc5, Cd3e, Ciita, Fga, Hk3, Espl1, Tnfrsf14, Pclaf, Slamf8, Clec7a, Dtx3l, Slc6a20a, Themis2, Il12rb1,
Socs1, Ubd, S100a4, Apol7b, Gbp2b, Cd86, Vav1, Itgb7, Cenph, Ccl19, Timd4, Ambp, Il15ra, D17H6S56E-5, Pbk, Spc24, BC147527, F10, Ms4a7, Treml6, Csf2rb2, Gpr68, Mthfd2, Tifa, Ccne1,
Lax1, Stfa2l1, G530011O06Rik, Tlr2, Dok2, Klra7, Ncf4, Rad51ap1, Slc26a4, Ube2c, Wars1, Trim30d, Slc7a8, Tnfaip2, Tgm1, Oasl1, Trem3, Fgl2, Slc16a6, Il6, BC035044, Slc39a2, Osm, Tvp23a, Il4i1b,
Fam78a, Tnfrsf4, Ffar2, Il1b, Cd6, Dhx58, Oas2, Tcstv6a, Milr1, Fcgr1, Gm12185, Slc15a3, Cd40, Ltf, H2-DMa, Gpr84, Adgre1, Cxcl10, Aim2, Pstpip1, Sectm1a, Thy1, C1qc, Pah, Ckap2,
Steap4, Pglyrp2, Cxcl9, Serpina3k, Ifi211, Socs3, Cd3g, Rasal3, Nfkbie, Parvg, Cdk1, Ptprcap, Ccl8, Ncapg, Cxcl16, Cd177, Casp4, Gimap3, H2-DMb1, Cd28, Haspin, Tnfrsf18, Hpx, Tasl, AW112010,
C1qa, Upp1, Kif20a, Apoa2, Gzmb, Hcst, S100a8, Gbp7, Tcra, Slc28a2, E2f7, Ckap2l, Tap2, Cks1b, Mmp13, Aurka, Ltb, Orm1, Crmp1, Trgv3, Clec5a, Fcgr3, Rtp4, Dck, Apobec3,
Ptgs2, Plek, H2-M3, Tnf, Cyp2c50, Cd52, Txk, H2-T11-ps, Bex6, Slfnlnc, Nfkbid, Cxcl2, Cdc6, Apol6, Il2rb, Ebi3, Insl6, Psat1, Cks2, Tesc, Apol7a, Ddx60, Ccr5, GM2397, LOC381765,
Irgm2, Nuf2, Il12b, Fyb1, Slc2a6, Cd8a, Ncapg2, Serpina1a, Gpr35, Lck, Bst2, Klrk1, Serpina3g, Lap3, Spn, Ido1, Aurkb, Irf1, Fbxo5, Mad2l1, Dusp2, Sema4d, Cxcl1, Klra3, Arhgap11a,
Lat, Ccnb2, Pkib, Cxcr6, Ch25h, Gpr31b, Bst1, Ppa1, Ccl4, Ahsg, Snx20, Nlrc5, Gbp6, Prg4, Gpr33, Isg15, Oas3, Ms4a4b, Xaf1, Stat1, Klrc1, Mki67, Pla2g7, Ccl5, Klra2,
Slfn8, Icos, A430093F15Rik, Ccl20, Lpxn, Itgal, Slfn3, Gins1, H2-Q10, Trav9d-3, Saa3, Ccnb1, Il1a, Igtp, Kcnn4, Tubb3, Ifit1bl1, Tcrb-J, Lst1, Oasl2, Marcksl1, Ccna2, Basp1, Psmb8, Alb,
H2-Q8, Cdca8, Fabp7, C2, Psmb9, Melk, Csta2, Il18rap, Shcbp1, Tapbpl, Plac8, Lmnb1, Gatm, Cd53, C78513, Ccl7, Retnla, Cd96, Serpina1b, Gbp10, Rsad2, Batf3, Tk1, Noxo1, Tasl2,
Ifit3, Ube2l6, Aif1, Fcer1g, Gins2, Klrb1b, Fcgr4, Zmynd15, Oas1a, LOC73899, Dnase1l3, Ifi205, Hsh2d, Rgs1, Csprs, Apol9b, S100a9, Stat2, Ifit1, Cd69, Pla1a, Tgfbi, Ms4a6b, Fgg, Gbp2,
Coxfa4l3, Lgals3bp, Slc11a1, Gbp3, Fasl, Mup7, Casp1, Bcl11b, Smpdl3b, Bdkrb1, Sh2d1a

Down-regulated or lower (89):
1500032P08Rik 1810010H24Rik 1810019D21Rik 2210016H18Rik 2610202C22Rik Snhg26 Reno1 2810427A07Rik 4432414F05Rik 4632427E13Rik 4930445K14Rik 4930518I15Rik 5430404G13Rik 9030419F21Rik 9330151L19Rik 9630010G10Rik A330001L22Rik A330023F24Rik Vezt A930026B05Rik AA617406 Acaa1b Adam33 AI503316 Amy1
Ankrd63 Arap3 Arhgef15 AU014972 AU019559 B430105G09Rik Cd209a Cd300lg Chst8 Cidec Clec12b Cyp1a1 Cyp2d22 D530037H12Rik D830026I12Rik Dbp Efhd1 Erdr1x Fendrr Firre Glb1l3 Glp1r GM19858 GM3426 Gprc6a
Heg1 Hpcal4 Hspb7 Ints6l Kank3 Kcns3 Klhdc8b Leng8 Lgals4 LOC100503186 LOC100503888 LOC497255 Ltbp3 Mettl27 Mirlet7b Myh7 Nr1d1 Ntf3 Olfm2 Pdk4 Plin4 Ppp1r10 Prdm8 Rgs11 Scube2
Sec16b Shisa2 Six5 Slc27a3 Slc5a12 Slc6a15 Slc7a10 Smoc2 Snai1 Snhg11 Srpx2 Tle2 Tmem100 Trim35

Study: GDS4257
